Set: BRD-K09071517
Species: Homo sapiens
Database: Harmonizome dataset LINCS L1000 CMAP Chemical Perturbation Consensus Signatures
Set type: small molecule perturbation
Association: gene-small molecule associations by differential expression of gene following small molecule perturbation
Measurement: gene expression by L1000 assay

Increased expression (203):
MEST, ZBTB17, ZBTB48, C1orf216, SFI1, PRL, LRRC47, C1orf159, SARS2, DNAJC11, VARS1, PANK4, UBXN6, S100A12, IL1RN, CHERP, RANBP3, NCF1C, CHRD, DOHH, CCNE1, CDC34, FGFR4, INTS15, SIPA1,
MTG1, ARFRP1, TSSC4, PARL, PVR, ZNHIT2, PKN1, DDX41, LCN2, HACL2, ZNF668, HSPBP1, ZGPAT, ATAD3A, PPAN, RNPS1, BIK, PRKAR1B, E2F4, SCARB1, SERPINB2, NUDT15, CBLC, MSL1, PHB2,
CCDC9, MAN1B1, SLC22A17, IL12RB2, PEX14, ZNF146, IFITM3, BABAM1, DAPK3, MUC6, CLUH, CPTP, REX1BD, AARSD1, ATXN10, RANGAP1, OTOR, CAMTA1, GHRHR, NSD1, EPHB3, RECQL5, SLC12A9, CFAP410, FAAP100,
RBM42, RNPEPL1, PLXNB2, KIAA0930, OBI1, ZNF444, FPR2, SLC6A12, POLD2, BTBD2, YJU2B, PRR36, SLC25A11, VWA1, SCNN1D, IRF3, VPS51, XRCC6, CIC, TNNT1, MAP2K2, RPA2, SNRPA, YWHAE, ANAPC2,
PPP6R2, BASP1, S100A8, DNTTIP2, FOXM1, MED22, TBX21, ERLIN1, ZNF787, INTS5, MFN2, COL18A1, RIC8A, SYMPK, TJAP1, RHOB, DESI1, FRAT1, MBD3, CSK, PRKCSH, TMEM222, DHX34, CD300C, TAB1,
BRD9, CCDC134, NCDN, RHBDD3, MCRS1, LMNB1, NSUN5, JUND, DLGAP4, PNKP, MLST8, TAX1BP3, POLD1, A4GALT, RMND5B, ECSIT, CENPT, ARHGAP45, HEXA, MAN2B1, ACADVL, DCAF15, PPP2R1A, PPIE, GPATCH1,
EGLN2, ATPAF2, ERBB4, HGH1, IFITM2, RNF187, SPOUT1, FUT1, EIF3D, PIAS4, SMARCB1, TNF, GPATCH3, CTSF, MVD, NDST1, RCC1L, RNF25, S100A9, WIZ, TSPAN4, PICK1, HROB, TTLL12, C11orf68,
SDC1, PLBD1, FEZ1, RNF126P1, TMEM161A, FUT6, GYG1, MORC2, SNPH, WNT4, HTR6, CDK10, EEF2, ZNF574, IER2, MYH7B, MGAT1, ADGRE3, NPRL3, MAP3K11, CSNK1E, IGF2BP2, TRMT1, SMTN, CMPK1,
KRI1, SYT5, ACP2

Decreased expression (203):
TSPAN3, UQCRH, POLR2K, WDR48, RPS6KA3, MBD1, ID2, PPP4R4, DEPDC1B, REPS1, ATP6V1C1, VPS13A, UBFD1, PHF20L1, EML4, RPL23AP32, SENP7, NAAA, EOLA1, COX7B, OGT, IGBP1, POLA1, NOAZFP, RAB1A,
PDCD6IP, DHRS2, GTF3C3, LSM3, AGO2, NCBP1, MBTD1, PSMD10, CAPN7, RBBP7, PSMD12, ECHDC1, ENY2, RIDA, TCIM, TXN, NKTR, CDC50A, PEX3, NAA35, CDK7, CHPT1, AUH, GAB1, PRKRA,
MOB4, RPRD1A, CDK2, TRAM1, FMR1, MSR1, SH3GLB1, NUDT21, PRDX1, ATXN1, KCNK1, EOLA2, OSBPL9, ELOC, SLCO2B1, ZNF510, MERTK, POLR2B, LYPLA1, UBE2A, MRE11, IARS2, RFX5, RAB4A, ZBTB1,
ATG16L1, CLDND1, MPC1, TMEM230, METAP2, SCAF4, CLIC4, GHITM, SLC16A10, CHMP5, SMIM8, RBBP4, CREBZF, TP53TG1, SDHB, SYNCRIP, CEP295, ZNF706, HACD2, JAKMIP2, MPV17, NSUN6, SLC22A6, SNX19, UBE2B,
GLUD2, PEX13, PQBP1, PUM2, NDUFS1, ACP1, NOLC1, MTM1, IQGAP2, DYNLT3, GDE1, UQCRQ, SCIN, USP6NL, PTPRC, FAS, TFG, DNAJC10, SH3BP5, RASA4, ATRX, EIF2S3, CCDC30, SIGLEC8, NDUFV2,
PPP6C, HPGD, ASH1L, MATR3, LARGE1, EBAG9, SSR1, MRPL13, MARCHF5, PDE8A, MPC2, NCK1, DAZAP2, VAMP7, COX7C, SLBP, TCTN3, CD164, UBR5, SLCO1C1, SNX29P2, ABHD3, TAF9B, RAB9A, CLIC2,
LIMS1, SPAG9, DIS3, TRIM23, HAT1, ACAA2, CD47, IARS1, PAICS, OLR1, AKR1C3, GARRE1, ASF1A, ABHD18, CASP6, TOX, RPS27L, MTARC2, HSPE1, ADORA3, ATP5F1C, TANK, DCAF6, DAD1, TMEM70,
BDH2, AIFM1, GNG5, ATP6V1G1, ASPHD1, STT3A, ATP5PD, DCLRE1C, AOPEP, ATP6V1H, RB1CC1, RBBP6, CHMP2B, PTER, MS4A4A, PRNP, NAPG, UBE2V1, MECP2, TUBGCP4, LAPTM5, CD34, ARL5A, CARMIL1, UQCRC2,
REEP5, CANX, ORC3
